Gene list: vitexin-2155
Species: Homo sapiens
Database: Harmonizome dataset CMAP Signatures of Differentially Expressed Genes for Small Molecules
Set type: small molecule perturbation
Association: gene-small molecule associations by differential expression of gene following small molecule perturbation
Measurement: gene expression by microarray

Increased expression (98):
- LINC03124 (long independently transcribed non-coding RNA 3124)
- BBS9 (Bardet-Biedl syndrome 9)
- TBX5 (T-box transcription factor 5)
- PLAGL2 (PLAG1 like zinc finger 2)
- KMO (kynurenine 3-monooxygenase)
- AP1G2 (adaptor related protein complex 1 subunit gamma 2)
- SPHK2 (sphingosine kinase 2)
- TBKBP1 (TBK1 binding protein 1)
- CLIP2 (CAP-Gly domain containing linker protein 2)
- CEP170B (centrosomal protein 170B)
- ACTC1 (actin alpha cardiac muscle 1)
- DGCR8 (DGCR8 microprocessor complex subunit)
- OAS2 (2'-5'-oligoadenylate synthetase 2)
- PFKFB4 (6-phosphofructo-2-kinase/fructose-2,6-biphosphatase 4)
- STS (steroid sulfatase)
- GFOD2 (Gfo/Idh/MocA-like oxidoreductase domain containing 2)
- VASH2 (vasohibin 2)
- ICOSLG (inducible T cell costimulator ligand)
- GPR3 (G protein-coupled receptor 3)
- HFE (homeostatic iron regulator)
- MAP4 (microtubule associated protein 4)
- PDE4A (phosphodiesterase 4A)
- SSX3 (SSX family member 3)
- CMKLR2 (chemerin chemokine-like receptor 2)
- KRT6B (keratin 6B)
- ANKRD1 (ankyrin repeat domain 1)
- ZCCHC24 (zinc finger CCHC-type containing 24)
- ACACB (acetyl-CoA carboxylase beta)
- PTEN (phosphatase and tensin homolog)
- F12 (coagulation factor XII)
- CYRIA (CYFIP related Rac1 interactor A)
- RHBDF2 (rhomboid 5 homolog 2)
- TPD52L1 (TPD52 like 1)
- ABCB9 (ATP binding cassette subfamily B member 9)
- SREBF1 (sterol regulatory element binding transcription factor 1)
- OGFR (opioid growth factor receptor)
- AURKA (aurora kinase A)
- MAP6D1 (MAP6 domain containing 1)
- PTCRA (pre T cell antigen receptor alpha)
- TSGA10 (testis specific 10)
- SIGLEC6 (sialic acid binding Ig like lectin 6)
- ALDH1L1 (aldehyde dehydrogenase 1 family member L1)
- DGKE (diacylglycerol kinase epsilon)
- STAT2 (signal transducer and activator of transcription 2)
- RIPOR1 (RHO family interacting cell polarization regulator 1)
- CDR2L (cerebellar degeneration related protein 2 like)
- GNRH1 (gonadotropin releasing hormone 1)
- RXRB (retinoid X receptor beta)
- ERBB2 (erb-b2 receptor tyrosine kinase 2)
- LOC100286895 (cell division cycle 27 homolog pseudogene)
- FLOT1 (flotillin 1)
- ATP9B (ATPase phospholipid transporting 9B)
- SERHL2 (serine hydrolase like 2)
- PYCR3 (pyrroline-5-carboxylate reductase 3)
- MTUS1 (microtubule associated scaffold protein 1)
- SEC24A (SEC24 homolog A, COPII component)
- TMEM132A (transmembrane protein 132A)
- C6 (complement C6)
- ZNF862 (zinc finger protein 862)
- RUSC2 (RUN and SH3 domain containing 2)
- NMT2 (N-myristoyltransferase 2)
- PPARD (peroxisome proliferator activated receptor delta)
- P2RY11 (purinergic receptor P2Y11)
- CRYL1 (crystallin lambda 1)
- DIAPH2 (diaphanous related formin 2)
- CBX4 (chromobox 4)
- COLQ (collagen like tail subunit of asymmetric acetylcholinesterase)
- FCN2 (ficolin 2)
- UBTD1 (ubiquitin domain containing 1)
- FBXL15 (F-box and leucine rich repeat protein 15)
- CLMN (calmin)
- SPTLC2 (serine palmitoyltransferase long chain base subunit 2)
- PDLIM7 (PDZ and LIM domain 7)
- SLC48A1 (solute carrier family 48 member 1)
- CAMSAP1 (calmodulin regulated spectrin associated protein 1)
- PERP (p53 apoptosis effector related to PMP22)
- RBFOX1 (RNA binding fox-1 homolog 1)
- TSC22D1 (TSC22 domain family member 1)
- CDC42BPA (CDC42 binding protein kinase alpha)
- GK3 (glycerol kinase 3)
- CPTP (ceramide-1-phosphate transfer protein)
- MYO9A (myosin IXA)
- RAP1GAP (RAP1 GTPase activating protein)
- SLC24A1 (solute carrier family 24 member 1)
- DDR1 (discoidin domain receptor tyrosine kinase 1)
- ZNF473 (zinc finger protein 473)
- DHX57 (DExH-box helicase 57)
- RFX2 (regulatory factor X2)
- DOCK6 (dedicator of cytokinesis 6)
- DGAT1 (diacylglycerol O-acyltransferase 1)
- GPLD1 (glycosylphosphatidylinositol specific phospholipase D1)
- TRMT44 (tRNA methyltransferase 44 homolog)
- HOXB9 (homeobox B9)
- S100A13 (S100 calcium binding protein A13)
- GPR20 (G protein-coupled receptor 20)
- TAPT1 (transmembrane anterior posterior transformation 1)
- COPE (coat protein complex I subunit epsilon)
- NR4A2 (nuclear receptor subfamily 4 group A member 2)

Decreased expression (98):
YPEL1, OR12D2, RNF19A, ZNF696, CHPF, C22orf46P, POLL, ZSCAN31, PREX2, MYOZ3, GSTA3, STEAP1, PLCD1, USP19, TCTN1, PRICKLE3, TBC1D17, GABRR2, ACAD10, ZNF219, DOK3, FRMD1, CIDEC, TAGLN, RAB13,
IGF2BP2, RANBP17, SCGB2A2, A2M, PPM1H, INO80D, CATSPERZ, GIT1, MYO1E, BATF, ART1, FOXN2, PDLIM2, RAC3, PAFAH1B2, ZNF695, GID4, CD82, CD70, POM121L2, MX1, CPA2, SH3BGR, MEGF8, LZTS3,
ACADS, HOXC8, TRAIP, CCDC186, RASAL1, GAA, TSPYL2, CHRNB1, RAB3IL1, GSTA4, LATS1, KCNMB4, APOBEC3C, ZNF185, PPM1E, PAK1, GABRB2, HS1BP3, CLEC4E, HIVEP3, PODNL1, IFT70A, LOC729164, ZDHHC14, PKIG,
INF2, ZIM2, MRM1, IGLL3P, FOXC1, PRSS12, ERMAP, FAM53B, SOCS7, TOLLIP, ZNF41, SLC25A10, RNF39, CNTLN, ADTRP, CILP, TBC1D19, PADI1, EFNA3, SLC12A8, EPHB6, MUL1, POM121
